# RANBP10

Organism: Homo sapiens
Source: CM4AI KOLF21J CRISPRi Gene Perturbation Atlas, Harmonizome

Up-regulated genes (259):
AARS2, ABCC2, ABCC4, ABCG4, ACOT2, ACP4, ACSL1, ACSL4, ACTL6B, AKR1C2, AKT1S1, ALDH1B1, ALX1, ANLN, ANXA8, ARHGEF15, ARMCX6, ASTL, ATP2C1, B3GNT8, BCL2L10, BHLHE41, BSX, BTBD16, C14orf180,
C17orf107, C1GALT1, C1orf105, C20orf204, C5orf46, CAPS, CBFB, CBX8, CCDC121, CCER2, CCNP, CD22, CD226, CD27, CD300E, CD33, CFAP276, CHRNA3, CHRNG, CIP2A, CLC, CLCA4, CLDN14, CLEC5A, CLNK,
CLTB, COL19A1, CPA4, CRX, CST6, CSTL1, CTAGE9, CXCL14, CYS1, DAB2IP, DACT3, DBNDD2, DCDC2, DEFB134, DEGS2, DHFR, DNAH9, DNAI2, DPYD, DUSP26, DUSP9, EBF4, EFCAB3, ELAVL4, ELFN2,
EOMES, EPHA6, ERVV-1, ETV3, EXT2, FADS6, FCGR2A, FCMR, FDXACB1, FGF2, FGF9, FPR2, FSCN2, GAGE10, GDF9, GDNF, GGT6, GHRHR, GLRX5, GNG5B, GPR83, GRM6, GTF2H2, GTF2IRD1, H2BC4,
HEPACAM, HNF1B, HSD17B6, HSP90AB1, ICAM2, IFIT1B, IFITM10, IFT70B, IL19, IL5, INSYN2B, IRF7, ITGB3, IZUMO4, KBTBD2, KCNE2, KCNE5, KCNN4, KCNU1, KLHL1, LCA5L, LIMD2, LMO1, LPO, LRRC14,
LRRIQ3, LRRK2, LRRN4CL, MAPK11, MARCHF8, MBD5, MDGA1, MED13L, MED18, MEOX2, METTL27, MIF, MILR1, MMP3, MPHOSPH10, MRLN, NCR3, NDRG3, NDUFB3, NLRP10, NOSTRIN, NOTCH1, NPAP1, NR0B1, NRSN1,
NT5E, NUP50, NXPE2, NXPH4, OLAH, OPN5, OPTC, OR2F1, OSGIN1, OTP, OVCH1, OXER1, OXT, P2RX3, PGAP1, PITX3, PIWIL3, PLD5, PLGLB2, PLTP, POTEI, PPM1J, PRR33, PRSS55, PSMC5,
PTGDS, PUM2, RAB27B, RAD21L1, RBBP8NL, RGR, RGS2, RIMBP2, RNF39, ROBO2, RPH3A, RPL24, RTL9, RTN4RL1, SAPCD1, SCARA5, SEC61A1, SECTM1, SEMA3B, SENP7, SERTM2, SETSIP, SFXN4, SIGLECL1, SKP1,
SLC26A1, SLC2A5, SLC31A2, SLC35A5, SLC35D3, SLC46A3, SLC6A13, SLC6A4, SMIM32, SPATA25, SPINT4, SPMAP2L, SREBF1, STARD3NL, STK39, SV2C, SYN2, SYT15B, TACC1, TAMALIN, TAS2R19, TBPL2, TEAD2, TEX101, TEX46,
TG, TMEM200C, TMTC1, TOM1L1, TPM2, TRIM15, TRIM72, TRIM73, TRPM8, TSPAN32, TTC31, TUBGCP3, UCHL3, UPF3A, UPK1B, USP19, USP9X, VCAN, VPREB3, VRK1, VSTM2A, VWA7, WNT16, XKR3, XKR9,
ZBED6, ZNF132, ZNF214, ZNF322, ZNF624, ZNF736, ZNF790, ZNF99, ZPLD1
